Set: CPC004 HCC515 24H-dexamethasone acetate-10.0
Species: Homo sapiens
Database: Enrichr library LINCS L1000 Chem Pert
Set type: genes differentially expressed after treatment with a drug or compound
Resource: https://clue.io/

Up-regulated or higher (69):
- ACAA2 (acetyl-CoA acyltransferase 2)
- ADCY9 (adenylate cyclase 9)
- ADH5 (alcohol dehydrogenase 5 (class III), chi polypeptide)
- ADRA1A (adrenoceptor alpha 1A)
- ADRB3 (adrenoceptor beta 3)
- AGO2 (argonaute RISC catalytic component 2)
- ANXA7 (annexin A7)
- APEH (acylaminoacyl-peptide hydrolase)
- APOBEC3A (apolipoprotein B mRNA editing enzyme catalytic subunit 3A)
- APOBEC3B (apolipoprotein B mRNA editing enzyme catalytic subunit 3B)
- ARFIP1 (ARF interacting protein 1)
- ARID5B (AT-rich interaction domain 5B)
- ASB4 (ankyrin repeat and SOCS box containing 4)
- ASS1 (argininosuccinate synthase 1)
- ATP2B1 (ATPase plasma membrane Ca2+ transporting 1)
- ATP5PF (ATP synthase peripheral stalk subunit F6)
- ATXN10 (ataxin 10)
- BEX4 (brain expressed X-linked 4)
- BTBD2 (BTB domain containing 2)
- BTF3P11 (basic transcription factor 3 pseudogene 11)
- BUB1 (BUB1 mitotic checkpoint serine/threonine kinase)
- CACNG4 (calcium voltage-gated channel auxiliary subunit gamma 4)
- CACNG5 (calcium voltage-gated channel auxiliary subunit gamma 5)
- CALCB (calcitonin related polypeptide beta)
- CEP135 (centrosomal protein 135)
- CERS4 (ceramide synthase 4)
- CLCNKB (chloride voltage-gated channel Kb)
- CLSTN3 (calsyntenin 3)
- CYP1A2 (cytochrome P450 family 1 subfamily A member 2)
- CYTH1 (cytohesin 1)
- DNAJA2 (DnaJ heat shock protein family (Hsp40) member A2)
- EDA (ectodysplasin A)
- EHD1 (EH domain containing 1)
- EPB41L3 (erythrocyte membrane protein band 4.1 like 3)
- EPS8L1 (EPS8 signaling adaptor L1)
- ERG (ETS transcription factor ERG)
- ESR1 (estrogen receptor 1)
- GHRHR (growth hormone releasing hormone receptor)
- GM2A (ganglioside GM2 activator)
- GTF2H2B (general transcription factor IIH subunit 2B (pseudogene))
- HTR3A (5-hydroxytryptamine receptor 3A)
- IFRD2 (interferon related developmental regulator 2)
- IL16 (interleukin 16)
- INF2 (inverted formin 2)
- ING1 (inhibitor of growth family member 1)
- KIF1B (kinesin family member 1B)
- KRT4 (keratin 4)
- LAP3 (leucine aminopeptidase 3)
- LEPR (leptin receptor)
- LGI1 (leucine rich glioma inactivated 1)
- LHCGR (luteinizing hormone/choriogonadotropin receptor)
- LOC100499177
- MBD2 (methyl-CpG binding domain protein 2)
- NCK2 (NCK adaptor protein 2)
- NIT1 (nitrilase 1)
- NPHP4 (nephrocystin 4)
- NPM1 (nucleophosmin 1)
- OR10J1 (olfactory receptor family 10 subfamily J member 1)
- PCM1 (pericentriolar material 1)
- PHKB (phosphorylase kinase regulatory subunit beta)
- PPP1CA (protein phosphatase 1 catalytic subunit alpha)
- PSMD4 (proteasome 26S subunit ubiquitin receptor, non-ATPase 4)
- RAP1GAP (RAP1 GTPase activating protein)
- SMNDC1 (survival motor neuron domain containing 1)
- TBC1D1 (TBC1 domain family member 1)
- TRIM13 (tripartite motif containing 13)
- VPS26C (VPS26 endosomal protein sorting factor C)
- WASHC3 (WASH complex subunit 3)
- WIPF2 (WAS/WASL interacting protein family member 2)

Down-regulated or lower (78):
ACSBG1 ACYP2 AICDA AIMP2 AKT3 ANKRA2 ASAP2 ASB1 ATP2A3 ATP5F1D ATP5MJ ATP6V0C ATP6V1C1 ATP9A AVL9 BCLAF1 BOP1 CACYBP CALU CALY CARMIL1 CCL5 CD7 CDH17 CDKN2D
CDV3 CEND1 CHRNA4 CLOCK CMAS COCH CPNE6 CRB1 CREB1 CREM CYLD CYP3A43 DAXX DRAM1 DTX2 EHD3 EHMT1 EPB41L1 FDFT1 FOLH1 FUBP1 GABRG2 GLRX GPATCH3 GPR161
GPRASP3 ID2 LHX1 LYRM1 MELK MVB12B NOX4 NR3C1 PIGB PRLH PROS1 PSME2 PTPN21 PUF60 PXN RAC2 RFNG SH3BP5 SLC37A4 SMC1A ST6GALNAC2 TCERG1 TFAP2A TRAPPC6A TSPAN3
ULK2 XBP1 YME1L1
